HSFX3
Homo sapiens, CM4AI KOLF21J CRISPRi Gene Perturbation Atlas, Harmonizome

Up-regulated genes (274):
CH25H RHEX UROS AQP1 VWC2L TTC14 FGFBP2 LRRC71 ZAP70 EVPL HBZ SLC28A2 FOXD4L5 ACVRL1 SPRR2F ACY3 CDH23 THRSP GALNT7 SPMIP2 ERICH6B FXYD3 ANXA9 TSPAN15 KCNA7
HSD3B7 CLEC6A SIM2 SCUBE2 MEOX2 ARFIP2 CPNE5 ELL3 C7orf57 ABCA13 OR10C1 TMEM52B MUCL1 CIMAP1B RABEP1 LBHD1 RBM24 VSIG1 PLEKHG4 VMO1 ESPNL GJD2 SPINK4 HK3 DNAJC5G
PCDHA3 FIBIN FRK ANKRD53 REC114 OR52H1 ANXA1 SLC37A2 LTB DHRS11 CHRNA10 KLRF2 NLRP12 KCNG3 CRIM1 IL40 GCOM1 SYNE4 ADRA2A FHIP1A ASB18 NR5A2 CCDC83 ST7L DEPP1
FXYD2 ZNF740 LCP2 NOL3 CYBB RNF207 MCHR1 LPA LRRC23 ZBTB7C CASS4 LRRIQ3 ATP13A5 PLA2G4C KCNN4 ABCB1 ZNF257 MYMK PLB1 FLI1 MUSK OR51I2 PUS7L SRP72 POTEJ
RGS21 DHRS9 SLCO6A1 CLEC14A CACNA1I ARL4A TRIM15 TMEM86B DSG3 ZNF582 DOCK11 LHX6 P2RX1 TRDN MAFA CAPS LRRC40 PNLIPRP1 DRC11 ARL13A S100A14 FAM151A PHOX2A PTPN20 CATSPERZ
YPEL4 PCDHGA9 RILPL1 SASH1 BCAS1 LGALS7B MMRN1 TGM3 KHDC1L CXCL14 SDS PTGER1 CARNS1 GTPBP3 TNPO1 SPOCD1 COL11A2 SLC22A13 CNGB1 MYLK2 GPR75 LCAT SPATA22 LY6H GATA3
RUMY1 CCDC87 ZNF492 SLC8B1 FAM43A HLF SAMD3 LECT2 FAM209B PDE6D RNASE11 GRIN3B POFUT1 FGF20 OTOP3 MRC1 ZNF575 CCDC178 MOB3C EGFL6 PTCRA TPPP2 BIN2 IZUMO3 TMTC1
SMIM38 CATIP TMEM191C TMC2 TCL1A MGAM PCDHA7 CLN8 RHAG MEIS1 TAMALIN CCDC158 MOS PLK3 ITIH2 EPN1 FFAR4 ARMCX6 ANKRD12 MTPN AQP8 C1QL3 IFITM5 GADL1 VCX3B
GPR20 GSTT4 SLC9A2 SV2B BSND DPF1 BANK1 CYP3A43 SLC25A34 GML TNS4 GJA5 ARHGAP26 SEZ6L2 CRX CFAP206 KIF12 L3MBTL3 TEX12 DPP3 SPTBN5 NRN1 KMT2C TRIM66 TXNDC8
KCNH3 GJA3 GPR78 CNTN6 BHLHA15 GYG2 ZNF729 KCNT1 OR2B6 KCNJ4 FOXD3 GALNT15 PLGLB2 BECN1 LAMP5 POU5F1 ITIH6 NFIA POTEF HLA-G C2orf78 EQTN SLC6A15 NOD1 TNK2
FSIP2 RBMS3 FAM47E PLA2G2F TMOD1 DUSP9 SLC9A3 SETD1B FBXO16 DUSP26 MDC1 NPFF ATG4A PRTN3 OR4M2 CAPN8 AMBP SCN10A GPBAR1 ACTR3 LRRIQ1 ASB1 PIBF1 CRACR2A
